Organism: Homo sapiens
Source: CM4AI KOLF21J CRISPRi Gene Perturbation Atlas, Harmonizome

Up-regulated genes (214):
PIGW AIPL1 TECPR1 ST6GALNAC1 BRDT GJB5 TRH CRYGB CHAT STK24 SYT15 RSF1 CARD11 SPINK14 HTR2A BSPRY GEMIN2 TTC36 OR56B1 KHDC3L CYP21A2 SELENOW DNAJA4 KLF2 CERS3
BTG4 GUCY2F CSNK2A3 MLC1 ALG10B FAM228A MYH13 LMOD2 C1orf162 TTC9B SPATA3 ADGB SHKBP1 TMPRSS11A ZAR1 MMRN1 LRRC43 SMIM23 ANGPTL2 CATIP NCF1 PRDM7 OXER1 LRRC28 NEURL3
OR7C1 CSAG2 WDR62 FIGN GBA3 TCEA3 OLFML1 TMEM14A MELK SERPINB11 TAS2R3 LGI1 FOXD1 ADAMTSL2 ASB4 RNF113B SMAP2 CYP26B1 LOC124903372 TP53INP2 DCST1 CPN2 GPR142 GCSAML SPAG1
CD22 OR9A4 LMX1A KRT17 TGM6 C19orf47 C5orf46 MC5R CSPG4 CD163 ITPR3 ADH1B C1GALT1 DPH6 PDZD9 PARG C3orf22 HMGB4 CXCL11 OR52K1 GSX2 AMBRA1 HYAL3 CLEC12A ABCA8
CLCN1 CCNI2 KLK6 FGF17 CALML3 OSTN FCER1G APOBEC4 ZNF654 CIDEB TNR YPEL4 ACVRL1 PPARG PCTP TACR2 ULK4 BIN2 NECTIN4 MYL5 PLGLB1 TMED9 CCDC187 SCGB1A1 VWA8
H3-7 SPNS3 CORO6 PLEK BPIFC ABCC9 LCNL1 REV1 CPLX1 DYDC1 ADGRF1 HORMAD2 KLHL22 THBD CTXN2 LCP2 ABLIM3 ANKIB1 TLDC2 CCDC169 GIPC3 DOCK10 TMEM62 TBC1D31 BCO1
TEX14 PCDHGB5 VAX2 VN1R1 PRDM9 AKIRIN1 GDF6 PLET1 F13B ZNF706 GJB4 GRIA2 ARMCX5-GPRASP2 CLDN34 SULT1A2 CXCR6 ERICH6B SLC25A34 CLCN5 SSBP4 THSD8 AKR1B1 TP63 CSF1R GABRR3
SPDYE11 COMMD2 MCM3 CYP4X1 OVCH1 ALDH6A1 MROH6 FAM246C TBXT KIAA0319 HS3ST6 CENPQ ITGA5 CHRDL2 PLA2G4E CPB2 IFITM10 CEP19 CRYBB3 OGFR MORN5 H1-6 ZC3H11B SLC4A1 CCR8
SPMIP10 LRRC71 ZEB2 GMFB SELE ASDURF UBXN10 SPMIP3 GJD2 PCDHB5 CEBPZ GOLGA6B SMIM41 SMPD1

Silenced gene: DYNC2I2
